Screen: Negative regulators of the IFN pathway in BV-2, Interferon gamma 2.0 units/mL
Species: Mus musculus
Database: BioGRID ORCS
Description: authors screened for genes whose KO resulted in increased levels of iNOS (a classic marker for macrophage activation) suggesting the gene normally acts as a negative regulator of  IFNgamma responses
Cells: BV-2 (Microglial Cell Line)
Setup: Cytokine exposure, 20 Hours, Interferon gamma 2.0 units/mL
Phenotype: protein/peptide distribution
Library: Asagio (mouse) (CRISPRn, knockout, Cas9)
Format: Pool, phenotype screen
Genes scored: 17448
Analysis: Log2 Fold Change (L2FC)
Hit criterion: Score.1 (Log2FC) > 0.0 AND Score.2 (p-Value) > 1.3
Study: Balce DR (2021), PMID 33372156

Hits (229):
Ufc1 Zfp574 Recql4 Sh3gl1 Bloc1s1 Ripk1 Zfp598 Fam25a Sgpl1 Adcy7 Csnk2a1 Tent4b Fdft1 Slc35d3 Eif4a3 Vps8 Immt Rngtt Ren1 Cilp Hdac2 Slc25a46 Atg5 Exosc2 Cuta
Vps29 Gm9755 Hinfp Cldn34c1 Cdca3 Or13e8 Yrdc Gm1818 Paxip1 Rnf10 Kptn Slc75a1 Rnf186 Commd10 Ccdc90b Bltp2 Ces2a Chuk Osgin1 Strada Nelfa Tnfaip3 Myo5a Abhd17c Cope
Mroh2a LTO1 Trpc1 Tbk1 Creb3 Timm9 Gm16418 Sptlc1 Rpp14 Pex19 Eif4e1b Dusp11 Zer1 Nsdhl Mast2 Esrrg Minpp1 Vps45 Mrpl17 Smpd1 Mcm3ap Ift70a2 Chmp2a Ly6g6f Or52d1
Foxred1 Kdm2a Cdc42 Vps35l Lrrk1 Chmp7 Picalm Phf6 Or1r1 Nme3 Washc4 Gusb Uchl5 Rnf38 Patz1 Tnnt2 Kremen2 Ndufaf2 Mat2a Tab1 Ttl Fpgs Msn Map3k4 Sh2d5
Hnrnpll Eola1 Mis18a Suds3 Depdc1a Cnn3 Prmt9 Acbd5 Mrpl46 Tex10 Kcnq4 Phax Samhd1 Mto1 Tmc8 Uqcrc1 Washc1 Urb2 Insyn1 Sh3bp2 Chgb Wdr81 Penk A430057M04Rik Ccdc3
Arhgap30 Ptar1 Cpt1c Stam2 Dnm2 Rbpms Bacc1 Sgta Kcnk13 Mlkl Arl2bp Dctn6 Cela2a Tex261 Ralbp1 Emc2 Adck5 Paxbp1 Ddx59 Gfra1 Tmem47 Rhbdf1 Sult2a6 Epn1 Rusc1
Akt3 Fgf5 Zfp653 Tubb4a Tmem243 Frzb Pax6 Reg3b Tas2r130 Srp54a Syk Dlst Jakmip2 Klc3 Cripto 2310009B15Rik Kremen1 Vezt Prkar1a Arpin Qrsl1 Ttc23 Fpr-rs4 Gm38515 Traf6
Fxn Cadm2 Trp73 Pxn Ccr10 Slc30a6 Cutc Mettl3 Gpr25 Npy Pik3r5 B9d2 Slc25a42 Etnk1 Tecr Aspm Serinc4 Lrrc15 Dmrtb1 Npc2 Fam120b Or5an6 Cacng8 Uba5 Cse1l
Hoxb1 Trim72 Dpy30 Slc50a1 Mtx1 Kdm1a Ext2 Egln1 Samd1 Pde12 Syna Zfr2 Hnrnpab Pdrg1 Sfrp5 Atg12 Pafah2 Naa15 Plk1 Eif2ak3 Pole Gnb1 Hoxd12 Twnk Vps25
Cinp Tti2 Mbd4 Alg6
